Set: GSE234340_1_v_7_muc2_mouse
Species: Mus musculus (genes given as human orthologs)
Database: Harmonizome dataset RummaGEO Gene Perturbation Signatures
Description: wt control organoids 10 nm il1a+il1b 12 hours (il1î±+il1î² 12h intestinal epithelium colonic time intestine vs gli1creert2 alk3 loxp mice muc2 mcherry cells colon (ga3m2 intestinal epithelium positive knockout gli1+ tamoxifen subcutaneous injection time day 30 intestine (RummaGEO, )
Study: GSE234340
Link: https://rummageo.com/term-search?q=GSE234340
Set type: gene perturbation
Association: gene-gene perturbation associations by differential expression of genes across RNA-seq samples from NCBI GEO
Measurement: gene expression by RNA-seq

Increased expression (1022):
PKN1, TRIM15, TIFA, LYL1, SGSM3, CYP4V2, ADGRG1, PALMD, HEXIM1, SHLD1, CENATAC, SLC7A4, EPAS1, SLC39A7, RASA4, NACC2, TMEM38B, ARC, HEBP1, P2RX4, CCN1, SPDEF, DMTN, EGR2, TBC1D20,
CILK1, PRCP, CLEC4E, NFIL3, HIC1, TRIM7, HEMK2, MACO1, MON1A, PTOV1, RCBTB2, IL4R, H6PD, SLC36A4, P2RX1, RNF130, ATF3, ZFP36, RABEP2, SLC17A9, NPDC1, MORC1, GJB1, GDE1, CD74,
TTYH3, TBC1D4, DHRS9, DUSP5, FBXO21, YIPF1, TMC1, ASTE1, EIF6, DUSP1, SLC25A25, TUSC1, PRRT1B, NR1H2, IKBIP, CLDN9, GOLGA5, TAPBPL, PXYLP1, TM9SF3, ICA1, TSFM, RAP1GAP, ANO1, LFNG,
PATE2, GCNT3, TMC7, SIRPA, TSC22D3, CCPG1, CDC42EP3, FFAR4, NLRC5, ACVR1C, NAALADL2, PLEKHG5, ZBTB16, RASSF1, ACP5, RPL13, SEMA4A, GADD45G, S100A13, PARP12, ZDHHC14, B4GALT1, RASD1, GUCY2C, EMILIN1,
ZNF202, SLC48A1, PCCB, GALR2, AGT, SVBP, ZER1, LDLRAD1, PDIA5, MASP1, ZG16, ANKS6, MMP9, TK2, ACTR1B, NUCB1, PDE2A, PPP1R27, PLPP1, ASB13, RCN1, CYTH3, SDHD, MST1R, EEIG1,
LDAF1, TBX22, GIGYF1, BOC, EID1, OSBPL7, TGM5, AUTS2, MLPH, BAG1, ZNRF1, HDAC7, WDR5B, CLEC14A, SLC10A3, VEGFB, PDE1B, SACK1F, FXYD2, FLCN, SHMT1, MCRIP1, GAS6, MARVELD1, FAP,
POMGNT2, CFB, CREBZF, KAZALD1, STX5, FAM219B, IRF2BP2, EEPD1, SELENOO, APOE, IQANK1, PHYH, DAGLA, WSCD1, SHLD2, FZD5, RETNLB, FNDC5, ACAD8, SCO1, OGFOD2, HABP4, SLC6A7, GNA14, CXXC5,
BEND7, AQP1, ERLN, SMAGP, FHOD1, OSBPL5, RNF39, CIITA, SLC44A3, CCDC166, SYNE4, GRIN2D, CTSO, B3GNT6, CLEC7A, GLRX2, SRD5A3, TBC1D30, PLTP, SPNS2, UBP1, THBS1, SLA, ROR2, SLC35A1,
ANGPTL2, AMHR2, CARHSP1, STAT3, TMEM191C, MITF, BTG2, ACKR3, SDF4, GNB4, BCKDHA, HELB, C12orf56, CKAP4, VSIR, CAMKK1, PTPRN2, NR4A3, PAK1IP1, IQCN, ZFP1, BORCS5, HEPACAM2, TNIP2, NR4A1,
RHBDL3, BEX2, PON2, SELENOK, ABTB1, H1-10, CLMB, ST6GALNAC2, ADGRE5, OSGEP, SPINK4, SMPDL3A, GPR180, LMCD1, MYO1A, DNAJB1, WASHC1, RABL3, OVOL2, HIBCH, IGSF8, GFUS, RIPPLY1, CAMK2B, ENTREP2,
LRRIQ3, SEMA7A, WIPF1, FBXL4, XDH, ANKRD23, C3orf52, LGALS9, CBLC, PSAP, ETNPPL, PKD1L3, SLC5A9, RBM24, MCAT, NT5C3B, CTNNAL1, TMEM156, VPS33B, PLAC8L1, MIXL1, NRP2, PDIA3, RAI2, RUSF1,
FBXO4, RASSF6, RCN2, KHDC3L, MYORG, ENTPD6, TMEM117, FXYD3, SLC27A2, SLC27A1, CCNL2, ADGRD1, RAMP1, MAGED2, MAP2K3, A4GNT, PLA2G2C, GPRC5B, HPD, CYBB, LYPD6B, EGR1, CHIC1, GNB2, ZKSCAN4,
HK3, NDEL1, DNAJC12, TTC17, WDSUB1, GOPC, BCAT2, ZFP36L2, POLR3E, GRAMD4, ADAMTS3, PSMB10, CGREF1, SLC17A5, C22orf39, GNG7, NECTIN4, CDADC1, PRSS22, MYCN, SLC39A13, BICDL1, RAB35, YPEL3, CDK19,
PITHD1, LRRC26, CLEC5A, FAM110D, SLC50A1, HNMT, PRUNE2, ETV5, ADAMTS17, SHH, ORMDL3, CCDC149, RGS16, TMEM42, JUNB, CREB3L1, PDE8B, CALHM2, ARL4D, NCKAP5, HNRNPDL, EBPL, POU3F1, SYT10, BSDC1,
HGFAC, ZDHHC8, QSOX1, TBC1D16, GRTP1, PRR5, RBM14-RBM4, EVA1A, FLRT2, NRBP2, ACAD10, ECM1, PDGFB, SPRY1, CSRP2, PSMB9, SLC60A1, MUC5B, LRG1, MTG1, CTNNBIP1, ARSG, GPR160, ERRFI1, PRMT9,
SMIM14, TGM2, SAP18, LDLRAD4, TMED3, TMEM250, DORIP1, ZFAND3, BOLA2B, TMEM220, DCLK3, CYP2W1, TNFRSF14, CDC42EP1, BCL2, KIT, JUND, RNF186, ACVR1, ADAMTS10, IL11RA, METTL21A, DLL4, KCTD15, GFI1,
EGF, BTRC, MUC3A, CXCR4, DAPK1, ACTR5, MCTP1, CAMTA1, PTK7, GNE, ZNF777, B4GALT4, KCNK1, AMIGO3, ABRACL, LAMB1, STX17, TRIQK, GOLIM4, GPNMB, MAPK13, IL17D, TINAGL1, OAZ2, AKAP8L,
GLDC, LURAP1L, PCSK1, UFSP1, EYA2, TMEM181, FKBP5, POLR3D, PDE8A, IRAK3, NR4A2, CFAP299, DCAF8, KLF17, MAFK, ZNF703, FBXO31, ASRGL1, TRIM10, CD63, PARP10, SERGEF, RBCK1, DMBT1, UNC45A,
SRGN, NHERF2, C1orf226, CDK17, RSAD2, GUK1, FRAT2, NOD1, WDR25, MARCO, UBE2H, CSRNP1, NAGA, ARHGAP24, DNAJA4, UBAC2, KCNE3, PEMT, MYH7, SOX6, KLHDC7A, TANGO2, PPIB, PRKRIP1, ZNF25,
GHRL, MCF2L, GATA2, RUNDC3A, SLC25A16, EXOC3L2, KDELR3, AGR2, TCEA3, RNF103, NTPCR, FSTL4, ATP2A3, FAM107B, ACSS1, CPQ, CMTM6, CYP27A1, FBXO9, CHRNA1, PGCKA1, PPP1R37, MBOAT2, ATPAF1, MEPCE,
THPO, RTN4R, FAT2, HSD11B2, RSRP1, PTPN18, TBC1D8, ILDR2, PMEPA1, C1QTNF6, SST, FST, KLF10, VPS9D1, BCO2, ARFGAP1, MARCKSL1, TIAM2, CMPK2, GPR155, MTCH1, RPP25L, BSCL2, THAP3, NTMT1,
IL1B, IER2, MRGPRE, FKBP7, CACNA1B, SCNN1B, ERMN, KLF2, MARCHF2, LRPAP1, UPF3A, PIM3, TMCC3, CREB3L4, EMC8, FAM114A1, IL1R1, KLF4, IVNS1ABP, RAB27A, SMAD7, KLF6, TAP1, PER1, HCRTR1,
VPS16, ENGASE, SHISA2, RGMB, TPPP3, PTGER4, SPSB2, EGR4, ZNF746, CPNE2, FAM241A, TMEM141, DMGDH, TRIM72, RNF150, SLC41A2, TSPAN1, CDK5RAP3, EGR3, UNC93B1, ANO7, NTNG2, COASY, NUAK2, ABHD17B,
PSMA1, MLYCD, RNF8, FBXW4, STARD10, FFAR2, TRIB1, PPP1R13B, PLAAT3, SPP1, OSMR, MORN3, FAM229A, HOGA1, OGFR, TLR8, LANCL1, TRIM3, CITED4, ZSCAN25, MOB3C, SSH3, DMAC2, RGS1, GLUD1,
TAP2, TDG, FYB2, ZIC1, TPD52L1, ERI3, CTDSP1, RAPGEF3, ASPSCR1, LMF1, MUC6, ZNF692, RNASEH1, RILP, CYP20A1, GATA5, CHCHD6, PRRC1, RHOJ, PYROXD2, SIK1, PGGHG, CBS, CTU1, VMAC,
CRACR2A, RALGDS, TMEM165, TM9SF2, TTYH1, LSP1, DMRTA1, FRY, FRAT1, GARIN4, CD24, ZNF467, SLC49A4, TXNDC11, CHST4, CA8, SIDT1, ATP6V0D2, GJB3, EGLN2, PEX5, SUMF1, SCN8A, SUCLG2, PLK3,
CSK, DUSP12, CDCA7, TDO2, HES6, UFC1, ABCB9, STK25, WHR1, ACTL7A, CD300LF, SCARF1, PINK1, WNK2, SHANK2, GMPR, MX1, SH3GLB2, PDE9A, CHPT1, TAT, STIM2, MFSD6L, APPL2, PGS1,
SYTL4, GAR1, CHRM1, NFATC2, PDCD7, FBXL20, MSH5, CTBP1, SHF, ERICH2, B3GLCT, ID4, MGAT4B, DTD2, PHYHIP, IPO8, MAPT, RDH5, ABCG1, GNG10, VILL, SURF1, TMCO4, PRKCG, INSRR,
CCDC125, ZNF18, ARFIP2, COMMD7, ZBTB24, MCUB, TMEM59, HERPUD1, CTXND1, SMIM5, FAM3D, CCL17, RAB3D, RPL3, SMPD2, UBXN10, SMCO4, IGF2BP1, UBA7, ELAPOR1, CAMK1, SEC13, TRIM40, MAN2B1, TMEM219,
MFHAS1, NCF2, MYLIP, SELENOS, TYROBP, CBFA2T3, JADE2, BEST2, MYO3A, GRAMD1A, CFAP45, CASP2, DYNC1I1, ZBTB42, TXNDC12, BMP1, DNAJB13, SPSB3, ATP5F1E, KRT15, LRP12, ECE1, CD68, CDK7, INAFM2,
NCALD, CANT1, TSPAN3, RNF215, MCOLN2, PTPRE, PPP1R15A, ST3GAL3, ADGRE1, ITGB2, MACROD1, ITPKA, FAM219A, PLD4, TXNDC15, LZTR1, FDX2, C1QB, FN1, PGM3, SCARA3, NXPH3, N4BP2L1, ZXDC, DUS3L,
IVD, TXNIP, CARD11, PLLP, F7, ACAT1, CHPF2, DBR1, HAVCR2, RNF227, GALNT12, ST6GAL1, ELF2, CAPNS1, DYNLT4, RTN4RL1, MMP8, SDC2, STEAP3, SLC66A2, GRK2, NAGLU, SFT2D3, ZDHHC1, HAPLN1,
ESR1, KLF5, TEKTIP1, DEDD2, PSMB8, LIMK2, SLC12A8, C3orf70, PRR7, MMP2, GPSM3, LIMCH1, ATOH1, RAB2A, RBP4, RCC1L, NENF, KCTD14, DUSP22, FGR, TSPAN17, SORBS3, FAXDC2, PRTN3, GMDS,
EPHX4, DAGLB, GPR183, HLA-DQA1, TPSG1, PCSK7, CDHR4, HSPB7, CLDN2, TNFAIP8, PDCD4, CLEC4D, TRIM47, ARHGEF3, KCNK13, RTCB, SLC16A6, BCL11B, SH3BGRL3, SOCS3, TXNDC5, HBEGF, PHF1, HSF5, FHL1,
RNPEPL1, RAB37, SYT2, GATA6, ART5, CELA1, GOLM2, MMP28, COQ8A, TMEM139, FOS, SGK1, KCNH3, PLA2G10, ARIH2, MCEMP1, CHRD, MPZL1, LIPT2, KDSR, DLGAP4, SLC43A2, ILKAP, INPP1, FAM3B,
CD53, LPCAT2, TMC5, KCNH2, PDCD2L, GRAP2, SLC39A3, CDC42EP4, SPATS2L, MPRIP, C1QC, MATN2, NRTN, HFE, ANAPC16, SLC2A10, CAMK2N1, LTO1, RHOB, UNC5CL, C1QA, RAB27B, PIGK, CRACDL, B3GNT9,
AXL, KLHDC8A, TBCCD1, SLC35A2, GJC2, FOSB, LAPTM5, BCAS1, ATP2C2, QRICH2, NEK6, ARFGAP3, DIO3, CDKN2AIP, CYB561, MVB12B, ZNF394, ZC3H12A, GSTK1, ADGRG2, FCSK, TCEAL8, APBB3, TMC6, SLC39A11,
ISCA1, NCK2, CZIB, LY75, PABPN1L, CD52, GYS2, SLC2A8, GRK3, S100A8, PLCB2, XBP1, NHLRC1, B3GALT2, TRPM4, LDHB, CX3CL1, MANSC1, TOM1, YIPF3, CCDC17, HOXA7, MYOT, JUN, LAG3,
DNAJC15, PPFIA4, MXD4, MINDY1, KCNMA1, CD1D, PEX7, MPPE1, SCNN1A, THBD, PIGV, PIWIL4, ACOT12, CRIP1, FPGS, CLK1, PCK1, NTN5, WTIP, SIL1, SYBU, CYP21A2, PACSIN1, NCSTN, WARS1,
FUT4, DIXDC1, FUCA1, FZD4, ATP6V0D1, EPN1, MOB2, TXNRD3, TTC39A, KCTD2, REEP5, GALNT10, PPP1R3D, MIMS2, SAMHD1, IRF1, BET1L, PRODH, TRMU, SLC49A3, SYT7, RMND5B, STARD8, GRID2, EPCAM,
FGFR3, CRACR2B, ACY1, MAP1LC3A, SYNGR2, SCARB2, NRARP, HDAC11, PMM2, MYD88, BACE2, FUT2, ZBTB8A, PLPP3, CRYBB3, GALNT6, SNX11, RASGRP3, ATG13, MRPL52, PLET1, PGBDF

Decreased expression (844):
BUB1B, VLDLR, FOSL1, WWC1, KIAA0930, BMP2, CCNB1, ULBP1, CLASP1, ADD2, GCLC, PDP2, ZNF280B, MALT1, DNAJC18, TNIP3, ASPM, METRN, CDCA2, RHPN2, RHBDD1, EPHX1, OTUD7B, CENPA, RNF145,
CAPZA1, LRP11, DPYSL5, TMEM236, TTC21B, SLC38A6, NPEPPS, MUC2, YWHAG, ARMCX2, RRM2, B4GALT6, LRRN3, WWP1, EIF2S2, TUBB6, TM4SF20, ZMPSTE24, IL17RD, MAD2L1, TNFRSF10B, ABCC2, SYT12, DHRS1, ZC3HAV1,
MMP15, PFKFB3, ME3, CYP51A1, TCERG1L, TJP1, TTK, STN1, RSRC1, ANKRD34C, KIF11, LASP1, CEP128, LIF, TGM1, TRIM71, USP8, DLGAP5, CEP170, PHF19, TCAF1, SEH1L, MYBL2, SEC23A, MCM7,
DOCK4, SNX5, FOXG1, DGLUCY, OPN3, PGPEP1, JDP2, TM4SF5, COA5, CCDC66, IVL, ACSL5, PDK1, MATCAP1, PIP5K1A, TTC39B, TNFAIP3, SV2A, TREX2, KIF2C, HMGCR, PRC1, SLC25A48, ANXA9, MELK,
MARCKS, NPAS2, PARD6B, ZDHHC5, NID1, ZC2HC1B, RDH11, PRDX5, HM13, SRBD1, KIF18B, BNIP3, MSN, CCT8, TRAK2, HMGA2, ALDH1L2, ZBTB18, MPZL3, STX16, SLC26A3, PKM, GCLM, TMEM185A, PLS3,
ACSL4, GMNN, MED1, CS, ODF2, SAPCD2, CLDN18, PPIG, PLA2G3, HUNK, POLR3G, PLK4, CNOT9, PPP1CB, BNIP3L, HIVEP2, PFKP, NUP98, ITGB3BP, CHAC2, PPP2R3A, SHMT2, NPM1, CTBP2, NARF,
PSAPL1, EIF4E, DEPDC7, VWC2, SH3D19, TNNI1, GPX2, HOXD11, NCAPH, FLNB, SSX2IP, SLC24A3, CUBN, PHGDH, DMWD, TUBB4A, PMAIP1, REC8, PPL, NUP93, PHLDA1, PTGES, FOXM1, FAM171B, PIGS,
SPAG5, KLRG2, CCDC190, VPS35L, SLC26A2, EME1, ATG9B, HASPIN, ARL5A, ECT2, PATJ, SLC38A8, TMPO, FAM216A, IFNAR1, GZF1, STK36, ZNF281, TRIP13, NDE1, HMMR, DCBLD2, SEC14L2, GCAT, MGAM,
ASCL1, ABCF2, PCGF3, CDKN3, TTC16, HSD17B12, CNN2, TXNRD1, ABCC3, STAB2, CENPQ, TULP3, KCTD11, ADAMTSL5, MSMO1, SPOCK1, KPNA2, ADGRA2, SLC39A9, SKA2, GLIS2, ZFP36L1, BIRC5, ARHGAP40, NCOA4,
ANLN, VPS35, TTLL12, EGLN3, LSS, CSNK2A1, VDR, HES5, PRRG4, CPSF6, CDH16, ATP2B1, VOPP1, NDC1, SGPL1, EDA2R, BAIAP3, SLC25A37, PIGA, TUBB, TM4SF1, AK4, SARS1, MT4, ATG4C,
FUNDC1, TNFSF15, HDGF, MAOA, TUBGCP4, STRN, NONO, DEPDC1B, KRT5, PKLR, KCNH7, RPUSD2, ZYX, PAPPA2, RFX5, DHH, SLC7A5, TTLL10, DERL1, SASS6, AHCYL1, PSCA, E2F3, NAMPT, CA2,
NFAT5, ARHGAP45, TNFRSF11B, NOPCHAP1, MAP4K4, MTHFD1L, CTNS, PSIP1, PLCD3, PMPCA, GFM2, TACSTD2, ELOVL6, KDM3A, ENTPD5, ESPL1, KIF20B, RNF19A, OGDHL, CERS6, DUSP14, MEP1B, NIPA2, CLSTN2, CYB5R1,
DHCR7, ANXA10, BIRC2, PIF1, EPHA2, ABCC1, HNRNPUL1, PA2G4, KHSRP, GTSE1, CHRNA4, NIF3L1, WDR37, SMAD2, DDC, NUF2, NSDHL, HMGCS1, TM7SF2, PALM3, ACACB, JRK, FDFT1, SYNDIG1, PRR9,
ANK3, GOT2, DSG2, SLC35E4, BHLHE40, OLFM4, ABTB2, RNGTT, UACA, SNW1, PRR11, CDC40, BRWD3, KIAA0040, KIF24, SAE1, OR51C1, INCENP, IKBKE, SESN2, FRMD8, MACC1, TRIB3, INSL5, INPP5B,
MPP1, DNAJC9, SC5D, CDK1, MRPL45, TUBA1B, PTPRD, AP1S3, ZFP57, PTGR2, SHTN1, TMEM237, SEMA4F, AHNAK, PRKAB2, CCR4, GARS1, PHB1, CCNG1, TMEM63C, CDCA3, MPZL2, MAMLD1, TEDC1, SCG2,
C16orf89, IDH1, CA13, CETN2, CDCA8, ACACA, ABCC4, UNC13C, IDI1, ENO3, GDF15, APLNR, TARDBP, MSLN, TMOD2, DSG3, EPGN, LANCL3, NOTUM, NSL1, SCN3A, TRIM27, GEMIN6, ATCAY, PGAM1,
TCF7, FGFBP1, NOS2, MAP4, CCL20, MED24, STARD4, PCNA, HNRNPA2B1, TIGAR, TUBB3, UBA3, SENP8, HCCS, SLC16A11, ADH7, LACC1, MTREX, PATL1, NDC80, IDS, ARHGAP19, TACC2, TIPE1, ADH1C,
PALLD, SLC7A11, AGFG1, KRT84, HAT1, PSAT1, IARS1, PTMA, AURKB, MAPK1IP1L, HPCAL4, ACTR3, MYO7A, HROB, ATP7B, TMEM245, PDGFA, FRRS1, CLCF1, HYLS1, FLNA, ISY1, RRAGA, PDCD6IP, LORICRIN,
TLE6, MBLAC2, ANP32B, GAS2L3, CYP1A1, TPGS2, ABHD8, CAVIN3, CARS1, ALDH3A1, CDC25B, ARSB, VSTM5, CYB5B, BHLHA15, PGD, PAG1, EFNB2, RNF185, SQLE, CA9, KIF3A, TBP, NICN1, CAVIN1,
RAB11FIP1, TESK2, ELAVL2, MMAB, NEK2, ABHD18, CCT2, TFE3, CDKL1, AURKA, KRT16, PIK3R3, DKC1, SLC39A4, ST13, KIF20A, ALG8, PSME3, SLC33A1, CNTNAP1, ISM1, PCNX4, SYCE2, DARS2, LMO7,
RARS1, DZIP3, IDH3A, MAPK11, CCL28, GABRR2, FRMD7, PPEF1, WASL, HNRNPLL, CIT, SLC38A11, EIF4B, STX2, UNC13D, CISH, INPP5J, CCDC160, CAP1, KIF19, KIF22, RAI14, BIVM, INKA2, RNF24,
PAQR9, SHCBP1, HAUS1, SPMIP3, FIGNL1, LGR5, CCDC6, PDXP, EIF1AX, DCTD, KAT7, PHLDA3, COTL1, RAD21, P2RY1, AMOT, UBE2I, NCAPG, OPTN, TMEM64, EVX2, PCSK9, EMP2, KNL1, DAPP1,
XYLB, CCND2, LAMC1, SOX4, KRT39, NABP1, SBNO1, USP6NL, ADAT1, QSOX2, DIAPH3, SLC16A3, RTTN, ZWILCH, EPOP, CHST11, HSPA9, POGLUT3, BIN1, PHF10, ESD, PLGRKT, SKA1, HMGCLL1, HSD17B7,
SPIDR, OGT, MTTP, TRIM35, ADSS2, PGK1, ANP32E, DNM1L, AGGF1, PPP1R16B, LSM2, LRBA, AJUBA, LMX1B, RAP2B, SLC5A3, SPDL1, NARS1, KNSTRN, SLC6A9, IGSF9, TNFAIP2, MBTPS2, ABCB1, CKS1B,
RRAGB, XRCC6, CDC6, ETV1, RNF212, SH3KBP1, SAP130, TRPV3, NOX1, ERO1A, ANXA4, MED14, INSM1, NEURL3, HOMER3, SRSF1, RLF, DKK4, TBC1D1, SLC31A1, INPP5A, SPACA6, OR51E2, CCNF, FAAP24,
CSF1, XRCC4, WNT7A, ST3GAL4, PRMT2IP, NOTCH2, PTPN12, SLC11A2, NT5C1A, LRRC19, NEURL1B, DDIAS, ADM2, LPIN1, LDHA, BUB3, TNF, CXCL16, PPP2R5D, CCSER2, SLC20A1, TRPM6, SLC19A1, SND1, SEPTIN6,
CBX5, BUB1, PABIR2, PANK3, NAB2, FGF2, G6PD, STRIP2, RAD51, IL1RN, SCUBE3, GPD2, MIF, GRHL3, COXFA4L2, MYO1D, SLC2A6, SMUG1, MYOF, BCL2L11, MAOB, AP3B1, DHCR24, NID2, EFTUD2,
ZNF496, TRMT10A, THSD7A, CENPF, FGD3, CSAD, LLGL1, POLA2, CTSC, LZIC, ZSWIM1, HMOX1, TRIM31, ITPRIPL1, ARHGAP35, PFKFB1, MYCBP2, NADK, TSPAN7, NOC4L, FOXO1, ABI3, PTCD2, TSPAN4, TPX2,
NET1, FADS1, SMC4, ZSWIM6, SMCR8, GEN1, SLC26A1, ECHDC1, GSS, RAB3C, KIF23, SLC9A4, CRYBG1, RALGPS2, PROSER3, KLK10, NOL4, CDC25C, EFCAB11, DYRK3, PGAP2, UBQLN1, CKAP2L, JPH4, CCDC34,
HS2ST1, HMG20A, SPRED3, POLDIP3, CCK, ITIH5, RIMBP2, PIGM, PKMYT1, ITPRIP, SGO2, CTC1, NUP107, SMTNL2, SYT13, SLC37A2, RPS6KA3, ECSCR, PHLDA2, PSRC1, CLDND1, PITRM1, CHAC1, DNAJC5B, NEFL,
P2RY6, ZNF608, CNTLN, FDPS, ZSCAN29, TINF2, LSM12, OR6Y1, NCAPD2, A1CF, NUP214, INSIG1, KLHL2, ALKBH5, STIL, TSPYL4, SNX25, NEUROG3, PRMT5, FOXO3, ANO3, STAMBPL1, FAM117B, MAST4, PLEKHG2,
CPE, EFNA5, ASF1B, GMCL1, PYY, UNC80, TACC3, TGM7, UBE2C, PITPNC1, NUSAP1, BORA, P3H1, SLC25A13, CNOT4, CCNA2, MARS1, STAM, CNN3, PANK1, ATP6V0E2, SKA3, TEAD1, USP35, SESN3,
ABLIM1, GRB10, GALM, ZNF473, NEDD4, IMMT, CNOT2, OCLN, SPECC1, PSPH, TNFAIP1, ZRANB2, NUP88, ACO1, FGF19, AASDH, LDB3, MAB21L3, HEPH, PINLYP, SACK1D, WASHC5, PBK, SEPTIN11, OXSR1,
GNG2, MTHFD2, SYT8, NAIF1, ME2, PLS1, MEGF6, FAM20C, UBE2T, DUSP4, TBC1D31, DUSP18, RDX, SUV39H1, ARHGAP11A, IQGAP3, AAAS, SUSD6, CCDC87
